KBTBD11
Homo sapiens, CM4AI KOLF21J CRISPRi Gene Perturbation Atlas, Harmonizome

Up-regulated genes (254):
A3GALT2, ABRA, ACAA2, ACBD4, ACOT13, ACSL5, ADCY4, APOL3, AQP8, ARL14EPL, ATAT1, ATP2B3, BARX1, BARX2, BMP2, C16orf89, C1orf116, C2CD5, C2orf42, C3orf22, C6orf163, C7orf33, C7orf57, CA7, CBLIF,
CBX8, CCDC83, CD19, CD48, CDX2, CEP295NL, CERKL, CERS2, CES3, CFAP74, CHIC2, CLEC4G, CLXN, CMKLR1, CNDP1, COG3, CPB2, CREB3L3, CST11, CTXND2, CXorf65, CYBB, CYP2D6, CYP2E1, CYP7B1,
CYS1, CYSRT1, DCST2, DDN, DDTL, DDX4, DKK1, DNAH12, DVL2, DYDC1, DYNAP, EFHB, EIF2B3, ELMOD1, ELOVL3, ELOVL5, EMP1, EPX, ERAP2, ERICH6B, ERVW-1, FABP1, FAM153A, FAM163A, FBXO39,
FERRY3, FGGY, FLT3, FLT3LG, FMNL2, FNDC8, FOXD4, FOXS1, FSCN2, FTCD, FXYD2, GAD2, GAGE10, GAL3ST2, GALNT15, GCSAM, GDF10, GNAT3, GNG8, GPATCH2L, GPR151, GTSF1, GUCY2F, H2BC15, H3C3,
HBA1, HIGD1C, HKDC1, HMGCS2, HNRNPM, HSD17B13, HTR1B, HTR3E, ICAM2, IFT25, IGFBP7, IGFL3, IGIP, IGSF23, IL1R2, IL36R, ISLR, ISM2, JPH3, KANK2, KCTD18, KIF19, KLHDC4, KLHL34, KLHL6,
KLLN, KRABD2, LBHD1, LCN12, LCT, LDLR, LGSN, LHFPL3, LILRB4, LIN54, LMOD3, LOC124903233, LPA, LYPD5, MAGEB17, MAGED4B, MARVELD3, MDFIC2, MESP1, MISP, MLANA, MMP21, MMS22L, MS4A4E, MSX1,
MT1A, MYLK2, NELFCD, NEURL1, NFKBIZ, NICN1, NKX6-1, NLRP1, NPAP1, NPAS4, NPPC, NPR3, NUCKS1, NUDT2, OASL, OCIAD2, OSGIN1, OTOA, P2RY6, PBOV1, PDCD1, PDE1B, PEG10, PER2, PFN4,
PGAM4, PHLPP2, PHYHIPL, PLA2G4E, PM20D1, POF1B, POLR1F, POU2AF1, POU6F1, PPP1R3G, PRDM16, PROZ, PRTN3, PTGER4, PTPN1, PTPN6, RAMAC, RDX, RIBC2, RNASE1, RNF183, RRAD, RSPO3, RTKN2, RTN4RL1,
S1PR1, SAMD5, SAYSD1, SCAMP1, SCNN1B, SEC61A2, SHC1, SLC18A3, SLC1A3, SLC22A11, SLC22A24, SLC67A1, SLC6A12, SLC7A13, SLC9A3, SMCO3, SNCG, SOAT2, SOFU1, SPAG8, SPATA22, SPDYC, SPDYE11, SPMIP9, SQOR,
TAS2R10, TAS2R50, TECTA, TEX13D, TEX46, TF, TGFB2, TGM6, TJP1, TMEM190, TMEM233, TPP2, TPPP3, TPTE, TXLNB, UBASH3B, UCK1, UGT1A8, USP8, VPS39, VPS41, WNT3A, WNT5B, ZAN, ZEB1,
ZFP82, ZNF500, ZNF578, ZPLD1
